Set: BRD-K28296557_Akt inhibitor IV_CL34_6.0_h_10.0_um
Species: Homo sapiens
Database: Harmonizome dataset LINCS L1000 CMAP Signatures of Differentially Expressed Genes for Small Molecules
Set type: small molecule perturbation
Association: gene-small molecule associations by differential expression of gene following small molecule perturbation
Measurement: gene expression by L1000 assay

Increased expression (79):
1060P11.3, ACTN1, AKR1C2, ANXA1, APOBEC3B, ASNS, ATF3, BHLHE41, BTG1, CEBPB, CHAC1, CHN1, COL11A1, CSRP1, CSTA, CTSS, CYBB, CYTIP, DDIT3, DDIT4, DDX10, DSP, DUSP1, EGR1, F11R,
FOS, GABRP, GADD45A, H2BC8, HERPUD1, HES1, HS2ST1, IL7R, INSIG1, JUNB, KRT15, KRT18, KRT19, KRT23, KRT7, KYNU, LAPTM4B, MAGEA3, MAGEA6, MAL, MAP3K5, MT1F, MT1G, MT1H, MYBL1,
NBL1, NTRK2, PLCB1, PPP1R15A, QPCT, RGCC, RGS4, S100A8, SCGB2A1, SERPINA1, SGK1, SH3YL1, SLC14A1, SLC7A5, SRGN, ST6GALNAC2, STAR, STC2, STK17B, TACSTD2, TLR4, TMPRSS3, UCP2, VCAN, VEGFA,
VGLL1, VNN1, VTCN1, YBX3

Decreased expression (44):
ADH1B, AHNAK2, ARPC1A, CA12, CANT1, CELF2, CHRDL1, CRABP2, CRK, CRYAB, CXCL14, DCLK1, ECI2, ELK3, ENPP2, ETFB, F2RL1, FABP5, FCGBP, FGFR3, GSTA4, HPGD, KRT1, LPL, LYPLA1,
MALL, MEOX2, NRN1, PAN2, PI3, PLA2G2A, SCAND1, SERPINB3, SERPINB4, SKP2, SPINK5, SRPX, STK39, TESC, TLCD3A, TNC, TSPAN13, TUBB2A, XIST
